Organism: Homo sapiens
Source: Enrichr library Diabetes Perturbations GEO 2022
Set type: genes differentially expressed in disease samples or models against controls
Resource: https://appyters.maayanlab.cloud/#/Gene_Expression_T2D_Signatures

Up-regulated or higher (200):
ACKR1, ADHFE1, AHNAK2, AIF1L, AJAP1, AMY2B, ANKRD34C, ANKRD53, ANKS1B, APBA2, AREG, ARG2, ARPP21, ASPM, ATP2B3, ATP6V1G3, BCL11B, BEGAIN, BNC1, C7, CABP2, CBLN2, CCDC13, CCKAR, CCKBR,
CCNB1, CD101, CD163L1, CD80, CDC25C, CDH16, CFD, CHAT, CHRNA3, CHRNA4, CHST4, CHST9, CIDEA, CKAP2L, CLDN10, CLIC6, CNKSR2, COCH, COL6A5, COLQ, CPA2, CPLX1, CPLX3, CRTAC1, CSF3,
CUZD1, CYP1A1, DAB1, DBX2, DCHS2, DCN, DEPDC1B, DLX2, DYDC2, E2F8, EPB41L4A, EPN3, FAM178B, FAM180A, FAM227B, FBLN1, FBLN2, FBXO48, FLRT3, FMOD, FNDC1, FOXR2, FRMPD3, GABRG3, GAL,
GDF10, GGT1, GJB5, GLI1, GP2, GRIK3, GRM4, GRPR, HKDC1, HMCN2, HMGCS2, HTR3A, HTR3B, HTRA3, IGF2BP2, IGFBP6, IGFLR1, ITGBL1, KBTBD12, KCNA1, KCND3, KCNJ12, KCNJ5, KCNK2, KCTD14,
KIF18B, KLHL40, LIPH, LIPK, LMNTD1, LRRN4, LVRN, MAGEL2, MELK, MIOX, MMP3, MMRN1, MPZL2, MUC1, MYOM3, NEFL, NEK2, NKAIN4, NOS1, NPC1L1, NPTX2, NPY, NUP62CL, NWD2, OMG,
ONECUT1, OSR1, OVOL1, P2RX2, PAH, PBK, PCNX2, PDGFRA, PDIA2, PDK4, PDZRN4, PENK, PGA5, PGLYRP1, PHF24, PIF1, PKHD1L1, PLA2G1B, PLEKHS1, PNLIPRP2, POF1B, PRAP1, PRKAG3, PROKR1, PROM2,
PRPH, RASEF, RELN, RGS22, RIBC2, ROBO3, RSPO1, RSPO2, RTP1, RYR2, SCARA5, SCN1A, SCN5A, SELP, SERPINI2, SLC10A4, SLC18A3, SLC39A5, SLC5A7, SLPI, SOST, SOSTDC1, SOX8, SPINK1, SPRN,
ST6GAL2, STAC2, STXBP5L, TAC1, TCAP, TFF2, TMEM45A, TMPRSS9, TOP2A, TRIM50, TRPC5, TRPM6, TTK, UPK1B, UPK3B, VCAN, VIP, VIT, VWF, WDR38, WFDC2, WNT7B, WSCD2, YBX2, ZG16

Down-regulated or lower (130):
CARTPT, DNAH10, TTC36, PCDHB5, ANXA10, CXCL1, SLC47A1, NRG3, SERPINA7, TSPAN1, ZXDA, OAS2, INHBE, LHFPL3, PDYN, STRA6, MCF2, BAAT, APOA5, HSD17B2, ALDH1A3, TRIM10, KCNS3, BHMT, INHBC,
CCDC85A, DAPL1, CNIH3, ORM1, TBX20, CYP7A1, AMDHD1, COL10A1, AHSG, ABCC6, CBY3, GALNT5, LHX3, CXCR4, BCAT1, HSD17B6, MASP2, SPATA25, MBL2, CD55, APOC3, POU4F2, CFHR2, ACOX2, ADH4,
SLC35F4, FCAMR, POU4F1, TSLP, OSM, MC5R, PRSS1, STK33, ALDOB, AGMAT, PLCZ1, CYP1A2, SPRR1A, FGA, KCNH4, PTPRH, HTR1B, MORN3, AKAP3, AQP3, MST1, UMODL1, LIN7A, ULBP1, OMP,
HGD, OTOS, APOC4, GDF1, GPR135, CCL2, UROC1, HPX, DAO, MEFV, SCG2, ABO, NPR3, P3H2, VSTM2A, KNG1, KCNK10, TBX15, ELOVL3, GRIK1, RASL10B, CACNG3, TWIST2, COLEC10, SERPINA11,
APOB, AADAT, FGG, GPNMB, S100A9, LRRC14B, NXF2, TEX15, CORT, TXNIP, C9, ACTL10, MORC1, CNGB3, ASPG, AASS, FTCD, PON1, SLC6A13, DCSTAMP, AMN, BDNF, HPD, RHO, ANGPTL3,
IL1B, KISS1, BRINP2, TCEAL5, TM4SF20

Gene set: GSE153222 FatDiet 12Wks Mm Islet
Study: GSE153222
